COX18
Homo sapiens, CM4AI KOLF21J CRISPRi Gene Perturbation Atlas, Harmonizome

Up-regulated genes (240):
MYL10, MUC5B, LBX2, GGTA1, TRPV6, OR9Q1, FOXK2, PLVAP, FGF6, PHACTR3, DBX2, KCNK15, MOBP, APPL2, OTX2, FCAR, MPRIP, SPATA3, ITGB3, CRH, PGA3, HIGD2B, ZMYND15, TLE4, CASTOR2,
FAM237A, MROH2B, PAGE4, CIMIP5, TSPAN32, CMPK2, RHOXF2, AVPR1B, TMEM275, NR4A3, LYLDT1, ERICH1, ZNF705B, OSGIN1, ACADL, ORM2, RPL10, GPR62, CRX, LAIR2, ASCL3, NXNL1, ZC3H11D, SETD9, MTA1,
RAG1, SPACDR, TPRX1, CLEC5A, CASQ2, GPR75, BEX3, CNDP2, APOA2, WFIKKN1, DCT, GREM1, SIRPB2, CMTM5, LY6G6D, CSF3R, SGCA, SLC26A4, KBTBD6, GPR37, SLC22A3, ITIH2, BTNL2, MYOM3, MRC1,
SRPK3, IYD, COTL1, MFAP4, SPATS1, SLC6A20, SLC22A11, MSGN1, RP1, CHD8, ESYT2, LRTM3, NEBL, BRCC3, GPR68, SYNE3, SLC6A4, CMTM4, CLEC12A, CPSF7, PPEF2, CDC42SE2, AMHR2, PBDC1, TMEM132C,
BTBD16, HDIP1, TBX4, VPS51, CPZ, TMEM231, NIM1K, AKAP3, VTCN1, OR2A25, P2RY13, RTN4RL1, ARHGAP15, JAG1, CFAP144, UTP20, LSM14A, CXCR6, PANX2, CIMAP1B, MAML3, GNRHR, ARL13A, CTH, CATIP,
PLGLB1, LY6K, ZSWIM5, DRD3, ALX4, ADORA3, CCL5, EXTL1, CLEC10A, DLK1, CARM1, DHH, DDX3X, HBZ, B3GNT2, CFAP221, NHLRC4, JUN, TGM6, SMARCA4, LRRC23, IRX1, HTR1B, SPINK13, SPDYE2B,
EFCAB12, MLYCD, RIPPLY2, PCDHGA2, ALDH1B1, PRSS33, TREH, KCNJ9, PDZD8, MIOX, GPT, TBXT, NKX2-5, GAGE10, APPL1, EBI3, SEC61A2, QSOX2, RNASE7, SAMD15, OR9A4, GALNTL6, HBEGF, PDIA2, HTRA4,
CFHR1, NEURL3, ETNPPL, CDK20, ARPIN, HIC2, OXGR1, MTUS1, CNKSR2, ACAP1, ABCC1, PMF1, SLC36A3, NOTCH2NLR, TMIGD2, ITPR1, MT1A, EPCIP, TRPM1, SUN5, TLX2, RGCC, JKAMP, FOXC1, CEACAM8,
IL2RB, PNPLA1, SLC38A3, CER1, ANKRD40CL, CDKN2B, WASHC1, LCN15, GRB10, NPAS4, UBE3B, MAGEB1, PTCRA, CKAP4, WNT8A, NT5DC4, SLC30A4, FAM9C, UPK1B, AGT, IGSF1, CD8A, MPIG6B, C1QL2, CPB1,
C2CD4A, CCDC141, SPATA22, BDKRB1, ABCA4, TGM2, CTAGE9, PBRM1, PROC, ZNF320, GLOD5, QARS1, CD68, SBK3, ADGRE5
